Organism: Homo sapiens
Source: Enrichr library LINCS L1000 Chem Pert
Set type: genes differentially expressed after treatment with a drug or compound
Resource: https://clue.io/

Up-regulated or higher (139):
CALU, CLEC16A, APEH, ITM2B, AURKA, GLP2R, BCLAF1, HSP90B1, ARHGAP33, TAOK1, ADH5, ARSD, CEP104, C5, AP2S1, ITGB6, ATP5MJ, HADHA, DNAH6, DLGAP2, HDGFL3, CCKBR, DNAAF2, PHKB, PRCP,
HSPH1, AQP1, DSG2, RNF167, KIF18B, HYMAI, FOXC2, NPHP4, PPP2R2D, TAF4, ITPR1, ATP2B2, WWC2, UBQLN2, LAP3, DGCR11, ARHGAP35, PGR, ZNF586, RITA1, ARFGAP1, COL10A1, PTPN22, C1orf116, BSPRY,
PPIL2, GPR107, SMYD3, PHGDH, DICER1, ADAMTS7, SYTL2, CACNG5, CCR9, SYK, INKA2, HEMK1, TMEM97, GTF2E2, CHD8, IGHM, ITGA4, TAF1A, P4HA2, CCL25, CAB39, CDK18, PTPRF, ANKRD10, CACNA1I,
ABCD3, NPTN, CCDC59, ODR4, COPZ2, CBLL1, EGFR, ZC3H7B, GPR22, NOTCH1, SIRT3, ELF5, UBE2C, ITGB5, ART1, SPAG7, BAP1, HNF4G, REEP5, CKB, TGFB2, ALDH1A3, MELK, CHMP6, RASL12,
HAUS5, ECH1, CDC27, NPTX1, H2BC4, ASIC2, COIL, H4C11, BATF, ELOVL2, CCND1, COPS8, C11orf71, ACO2, LHCGR, GCFC2, CCND2, CDKN1C, C1orf54, EN1, PTK2B, CACNG4, RAD50, JPT2, NABP1,
DPYSL3, HOMER2, KRT10, SMNDC1, ATP2B3, CLCNKB, UTP14A, BBS9, PAGR1, OR10H2, CD44, BIN2, ARL6IP1, DYSF

Down-regulated or lower (37):
- ACSBG1 (acyl-CoA synthetase bubblegum family member 1)
- ACTL7A (actin like 7A)
- AKAP8 (A-kinase anchoring protein 8)
- ALPL (alkaline phosphatase, biomineralization associated)
- ANKRD26 (ankyrin repeat domain 26)
- ASAP3 (ArfGAP with SH3 domain, ankyrin repeat and PH domain 3)
- ASF1A (anti-silencing function 1A histone chaperone)
- BMP3 (bone morphogenetic protein 3)
- CARD10 (caspase recruitment domain family member 10)
- CASKIN2 (CASK interacting protein 2)
- CCDC33 (coiled-coil domain containing 33)
- CCDC40 (coiled-coil domain 40 molecular ruler complex subunit)
- CCL5 (C-C motif chemokine ligand 5)
- CD164 (CD164 molecule)
- CEP97 (centrosomal protein 97)
- CHN2 (chimerin 2)
- COBLL1 (cordon-bleu WH2 repeat protein like 1)
- COPE (coat protein complex I subunit epsilon)
- CREB1 (cAMP responsive element binding protein 1)
- CSTF1 (cleavage stimulation factor subunit 1)
- CTNND1 (catenin delta 1)
- DCP1A (decapping mRNA 1A)
- DHRS2 (dehydrogenase/reductase 2)
- ELK4 (ETS transcription factor ELK4)
- EMX1 (empty spiracles homeobox 1)
- FAF1 (Fas associated factor 1)
- FOXG1 (forkhead box G1)
- GTF2I (general transcription factor IIi)
- HPRT1 (hypoxanthine phosphoribosyltransferase 1)
- IDUA (alpha-L-iduronidase)
- ITSN1 (intersectin 1)
- LSM14A (LSM14A mRNA processing body assembly factor)
- PDLIM1 (PDZ and LIM domain 1)
- PPP1R17 (protein phosphatase 1 regulatory subunit 17)
- PTPRC (protein tyrosine phosphatase receptor type C)
- UBE2J1 (ubiquitin conjugating enzyme E2 J1)
- VCAN (versican)

Gene list: CPC019 A375 6H-BRD-K96076993-10.0
